# ZNF449

Organism: Homo sapiens
Source: CM4AI KOLF21J CRISPRi Gene Perturbation Atlas, Harmonizome

Up-regulated genes (237):
A1CF, ABCC2, ADCY9, ADRA1A, ADRB1, ALAS2, ALDH8A1, ALLC, ALPG, ANKRD29, AOC1, ARG1, ASCL5, ATOH7, ATOH8, ATP6V1E2, AVPR2, AWAT1, B3GALT2, BEX3, BHMT2, BIRC3, BMP8B, BOLL, BPIFB1,
BPIFC, BPTF, BRINP2, C19orf53, C20orf204, C2orf78, C8orf89, C9orf152, CCER2, CCL17, CEACAM8, CFHR3, CHRFAM7A, CHRNB4, CHRNG, CISD2, CISH, CLEC17A, CMPK2, COIL, COX7B, CREBL2, CSAG2, CXCL13, CXCR5,
CXorf65, DCAF8L2, DGAT2L6, DNAJC30, DNASE1L1, DUSP10, DUSP29, DUSP4, DYDC1, DYRK3, DYRK4, EGR3, ELMOD1, ENDOU, ETV2, EVPLL, EXOC3L4, F2, FABP12, FAM167A, FAM9B, FAP, FETUB, FGB, FOXC2,
FOXI2, FPR1, FRK, FSCN1, GALNTL5, GALR2, GCSAM, GLT1D1, GNG8, GPN2, GSTA1, GSTM5, HLF, IDUA, IFNAR1, IL1RN, IL36R, IL7R, IRF5, IRGM, ITGB7, JMJD8, KAT14, KATNAL1, KCNA7,
KCNC2, KCNJ8, KIZ, KL, KLHDC1, LEF1, LHX4, LIN37, LMX1B, LOC102724877, LOC112694756, LYPD5, MAGEB3, MAGT1, MAP1LC3A, MAP3K7CL, MC5R, MCTS2, MED12, MEI1, MID1IP1, MILR1, MINDY2, MOCOS, MRPL34,
MRPS30, MSC, MTTP, MUC13, MYH13, MYH6, MYH8, MYO1A, MYOM3, NDRG1, NECTIN4, NIM1K, NKX3-1, NLGN2, NPBWR1, NPFFR1, NR5A1, NRN1, NT5C1A, NUDT18, NUP155, OR11A1, OR1B1, OR52N2, P2RY13,
P2RY6, PAX8, PCDHA5, PCDHGA7, PCDHGC5, PDSS1, PIP, PITX2, PITX3, PIWIL1, PLA2G4D, PLAAT3, PLN, PMCH, POLR2G, PRH2, PRRX1, PRSS36, PRSS53, PRSS54, PRSS55, PTGIR, PTPN22, PTTG2, PYCR1,
RABL2B, RCN1, RGS8, ROBO4, RPL10A, RPL27A, RPS7, RSPH14, RSPH3, RSPH4A, RTBDN, S100G, S100Z, SEC23A, SELL, SH3TC2, SHC4, SLC16A11, SLC16A8, SLC22A6, SLC31A2, SLC6A12, SLC6A13, SLITRK6, SMPD3,
SNAP29, SON, SPDYE17, SPHK1, ST18, STAB1, STYXL2, TAF9B, TBC1D22A, TBX18, TBXA2R, TCP11L2, TENT5C, TFEB, TGM7, TIMP4, TMEM151A, TMEM40, TMSB4X, TNFRSF6B, TRIM42, TSHR, TUBB8, TWIST1, UPP2,
USP14, USP22, WDFY1, WNK4, WNT11, XRCC5, ZC3H11A, ZC3H11D, ZNF441, ZNF575, ZNF705A, ZNF737
